CPC006 CL34 6H-BRD-A36630025-0.35
Homo sapiens, Enrichr library LINCS L1000 Chem Pert

Set type: genes differentially expressed after treatment with a drug or compound
Resource: https://clue.io/

Up-regulated or higher (70):
- ABHD2 (abhydrolase domain containing 2, acylglycerol lipase)
- ADRB3 (adrenoceptor beta 3)
- AFF1 (ALF transcription elongation factor 1)
- ALOX5AP (arachidonate 5-lipoxygenase activating protein)
- ALPK1 (alpha kinase 1)
- ANKRD12 (ankyrin repeat domain 12)
- ANO10 (anoctamin 10)
- ATG9A (autophagy related 9A)
- ATP2B2 (ATPase plasma membrane Ca2+ transporting 2)
- ATP5PO (ATP synthase peripheral stalk subunit OSCP)
- ATP6V0E1 (ATPase H+ transporting V0 subunit e1)
- ATRAID (all-trans retinoic acid induced differentiation factor)
- BCAT2 (branched chain amino acid transaminase 2)
- C6orf62 (chromosome 6 open reading frame 62)
- CALM1 (calmodulin 1)
- CAPZA2 (capping actin protein of muscle Z-line subunit alpha 2)
- CASP10 (caspase 10)
- CCR9 (C-C motif chemokine receptor 9)
- CCZ1 (CCZ1 vacuolar protein trafficking and biogenesis associated)
- CD33 (CD33 molecule)
- CD7 (CD7 molecule)
- CD81 (CD81 molecule)
- CEND1 (cell cycle exit and neuronal differentiation 1)
- CLN3 (CLN3 lysosomal/endosomal transmembrane protein, battenin)
- COCH (cochlin)
- COLGALT2 (collagen beta(1-O)galactosyltransferase 2)
- COPZ1 (coat protein complex I subunit zeta 1)
- CRBN (cereblon)
- CYTH1 (cytohesin 1)
- DDB1 (damage specific DNA binding protein 1)
- DLEC1 (DLEC1 cilia and flagella associated protein)
- DPM3 (dolichyl-phosphate mannosyltransferase subunit 3, regulatory)
- DRD1 (dopamine receptor D1)
- EPS8 (EGFR pathway substrate 8, signaling adaptor)
- EZH1 (enhancer of zeste 1 polycomb repressive complex 2 subunit)
- FOXJ3 (forkhead box J3)
- GAPDH (glyceraldehyde-3-phosphate dehydrogenase)
- GATA3 (GATA binding protein 3)
- GNG13 (G protein subunit gamma 13)
- GRWD1 (glutamate rich WD repeat containing 1)
- GUCY1B1 (guanylate cyclase 1 soluble subunit beta 1)
- HNF4A (hepatocyte nuclear factor 4 alpha)
- HSPH1 (heat shock protein family H (Hsp110) member 1)
- HTR5A (5-hydroxytryptamine receptor 5A)
- IGFBP1 (insulin like growth factor binding protein 1)
- IL16 (interleukin 16)
- IL6ST (interleukin 6 cytokine family signal transducer)
- ITCH (itchy E3 ubiquitin protein ligase)
- ITGB3 (integrin subunit beta 3)
- KRT10 (keratin 10)
- KRT31 (keratin 31)
- MELK (maternal embryonic leucine zipper kinase)
- MYDGF (myeloid derived growth factor)
- NPBWR2 (neuropeptides B and W receptor 2)
- NPRL2 (NPR2 like, GATOR1 complex subunit)
- NPY (neuropeptide Y)
- NR2F6 (nuclear receptor subfamily 2 group F member 6)
- NRSN2 (neurensin 2)
- NRTN (neurturin)
- NUDT7 (nudix hydrolase 7)
- NVL (nuclear VCP like)
- PAFAH1B3 (platelet activating factor acetylhydrolase 1b catalytic subunit 3)
- PGM1 (phosphoglucomutase 1)
- PMP22 (peripheral myelin protein 22)
- PMPCA (peptidase, mitochondrial processing subunit alpha)
- PNLIPRP2 (pancreatic lipase related protein 2 (gene/pseudogene))
- PTK2 (protein tyrosine kinase 2)
- RARB (retinoic acid receptor beta)
- ST3GAL6 (ST3 beta-galactoside alpha-2,3-sialyltransferase 6)
- TIMM44 (translocase of inner mitochondrial membrane 44)

Down-regulated or lower (82):
ABCA5, ABCA6, ABCC5, ABCC8, ACSL5, AKIRIN2-AS1, AKR1A1, ANGEL2, ANKRA2, APAF1, AQP7, ARFGAP1, ARID4B, ARID5A, ART3, ATXN10, BAIAP3, BBIP1, BTN3A1, CCL18, CDC40, CDC42EP4, CDKN1A, COG7, COL4A3,
CPSF4, CROCC, CTTN, CYP2R1, DAXX, DNAJB5, DTNA, EIF2B3, ENOPH1, FASTKD5, FCER2, FOXM1, FRZB, GGCX, GNL3L, GRHPR, GYS1, HDGFL3, HUNK, HUS1, IGF1R, IGF2BP2, IL17RC, IMPG1, ISYNA1,
LAGE3, LBP, LDLRAP1, LEPR, LHFPL6, LMX1B, LRPAP1, MLEC, NPRL3, OXSR1, PDHX, PVALB, PVR, RABEPK, SMNDC1, TCF21, YKT6, ZNF783, ZNF787, ZNF79, ZNHIT2, ZNHIT3, ZNHIT6, ZSCAN12, ZSCAN16,
ZSCAN18, ZSCAN2, ZSCAN5A, ZSWIM1, ZWILCH, ZYX, ZZEF1
